Set: XMD-892
Species: Homo sapiens
Database: Enrichr library LINCS L1000 Chem Pert Consensus Sigs
Set type: genes differentially expressed after treatment with a drug or compound
Resource: https://maayanlab.cloud/sigcom-lincs/#/Download

Up-regulated or higher (239):
ABCD3 ACOT7 ADI1 AKIRIN1 AKR7A2 ALDOC AMOTL2 ANKRD12 ANKRD46 ARFIP1 ARG2 ARHGAP29 ARL3 ARMCX2 ATAD2 ATP2A3 ATP6V0D1 ATP6V1A ATP6V1D BEX1 BNIP3L CA2 CADM1 CALCA CAPZA2
CAPZB CAV2 CCNE1 CCNE2 CCNG2 CDKN1C CDO1 CDS1 CEMIP2 CFD CHGB CHSY1 CIRBP CITED2 CKB CLDND1 CLEC3B COL4A3 COX7A1 CPE CPNE3 CREB1 CRIP2 CRK CRY1
CRYBG3 CSRNP2 DCPH1 DCTN3 DDX3X DDX52 DHRS2 DLD DLX2 DMAC2L DNAJB1 DNAJC6 DUSP14 DUSP6 DYNC1LI1 DYRK3 EEF1A2 EIF4G1 ELOVL5 ENAH ENPP2 ETNK1 EZR FADS3 FAM117A
FBXO21 FOCAD G0S2 G3BP1 GABARAPL2 GCA GCH1 GDE1 GEM GLO1 GMCL1 GNS GPN3 GRB14 GSTM3 GTF2A2 GTF2B HHEX HIGD1A HSPA1A HSPA4L ID2 IDH3A IDI1 IFT57
ING2 INSIG1 JAK1 KCNK3 KLF10 KPNA2 LAMP5 LBP LPCAT1 LRCH4 MAGEB2 MAN2A1 MAP1LC3B MAP3K3 MAPK1 MAPRE2 MARCKSL1 MICB MICU2 MLF1 MMP2 MOB4 MYBL1 MYO1D MYO6
NADK NAT1 NCAM1 NDNF NDUFB6 NFATC3 NIT1 NLK NPTX2 NR3C2 NR4A1 NR4A2 OAT OAZ1 ODC1 OPN3 ORMDL2 OSBPL8 PBX3 PCCB PCDH9 PCK1 PCMT1 PDE8A PEG10
PEG3 PHACTR2 PHTF2 PLA2G2A PNP POLR2L PPM1D PPP1CC PPP3CA PRDX1 PRDX2 PRKAR2B PRPF4 PRRG1 PSMD6 PTGDS PTGER4 PTS RAB11FIP1 RCAN2 RCOR1 REEP1 RER1 RHOA RHOB
RMC1 RNF11 ROGDI RPRD1A RRM2 RTN3 RYBP SC5D SCML1 SERTAD3 SGPP1 SHTN1 SIK1 SKAP2 SKP1 SLBP SLC25A4 SLC31A2 SLC6A8 SLIT2 SNAP23 SNRK SPA17 SPTSSA SRGN
SRP54 SRPK2 STAT1 STX12 STXBP1 TAX1BP1 TEX2 TIPARP TKTL1 TM7SF2 TMEM165 TMEM70 TMSB15A TOB1 TPD52L1 TRAPPC4 TSC22D2 TSNAX TSPAN13 TTC39A TUBB2A TUBB2B TUBB3 TUBB4A TUBB4B
TUFT1 TXNDC9 TXNIP UBE2N UCP2 UGCG VAMP3 VCAM1 WASF1 WASHC4 WDR47 WTAP ZCCHC14 ZDHHC17

Down-regulated or lower (246):
NAV2, NUPR1, SLC44A4, CFB, FCGBP, COL7A1, MUC16, MICAL2, COLEC12, DCTD, KEAP1, EYA2, XPOT, MSMB, PHGDH, MLPH, S100A11, LAMB3, ADGRG1, CP, SLC3A2, PSCA, TRIM14, MTA1, KRT15,
S100P, VEGFA, COCH, RCN1, MXRA5, CNN1, IFI16, CCNB1IP1, CST7, IFITM1, CRISP3, TF, APOL6, LZTS3, SCNN1B, SORBS1, RASGRP1, BCL2A1, DHRS3, TM4SF1, SLC4A4, S100A2, UTP14A, SERPINA1, CEACAM1,
ICAM3, GBP1, TSC22D3, ASNS, TP53, KRT17, CHAC1, SPRR3, STAT6, KRT14, CDH6, SLC1A3, C1R, SLC7A1, CD3D, ERAP2, AHNAK2, PLPP2, NES, ADORA2B, COG7, TNFSF10, TRIM16, ZNF91, FABP5,
FLOT1, PARP2, ITPA, SCD5, CBS, BHLHE41, BBOX1, SLC5A6, CST1, KRT16, MX2, NPEPL1, CEACAM6, BTN3A1, TNFSF13, ITGB4, LGR5, KLK10, LY75, PI3, COL6A3, F12, SLC39A8, RARRES1, ABLIM1,
ANPEP, KRT5, AQP3, ACSL5, TRIP6, KRT6B, KRT19, ATF4, SPRY2, HOPX, KRT7, SPATS2L, IL2RB, SFRP1, PSMB8, SCEL, COPS7A, PCK2, AZGP1, STEAP3, HOMER3, TP63, HLA-DQA1, NME4, TGFB1I1,
CYB561, RFTN1, TARP, PLAT, PERP, ACTA2, XBP1, PLSCR3, CSTA, SLAMF7, NUP85, IRAK1, MGST2, IL2RG, C1RL, PLAC8, GABRP, APOBEC3G, IGFBP6, DPP4, CA12, CXCL5, JADE2, ARHGDIB, TBC1D8,
ALDH3A1, DDB2, ACTN1, ZBTB38, LY6D, RGS1, DOK5, PIP, STEAP1, MAPK13, ARHGEF2, MYH11, PODXL, ECM1, SORBS3, MSLN, MAST4, CLEC5A, RELB, IL1RN, TNFAIP2, NPAS2, UGT2B28, TRIM22, CDK14,
SEL1L3, EHF, SERPINB5, ACTG2, SLC7A11, GBP2, NMI, RTP4, TSPAN8, MCF2L, DSG3, GSDME, C1S, ALDH5A1, TFPI2, SECTM1, BCAT1, RIN2, PYCR1, HMOX1, TMEM158, TRAF5, TSPAN4, KCNN4, SLPI,
C2, TACSTD2, FAIM, IKBKE, TNFRSF11B, POSTN, CHL1, GLUL, ZNF83, PLAAT4, TRIM29, SORBS2, KRT6A, PGAP3, PLOD3, IFRD2, FXYD3, DDIT4, FST, IL7R, CEACAM5, PKP1, CNR1, FXYD5, SFN,
SAMSN1, YBX3, CRYBG1, GPR171, FKBP11, PCOLCE, DNPH1, OAS1, PTN, CXCL14, SERPINB2, ENTPD6, MMP7, P3H2, PDZK1IP1, SLC1A1, ANXA1, PSMB9, LOX, MICALL1, KRT13
